LJP006 BT20 3H-CGP-60474-0.12
Homo sapiens, Enrichr library LINCS L1000 Chem Pert

Set type: genes differentially expressed after treatment with a drug or compound
Resource: https://clue.io/

Up-regulated or higher (13):
- ME2 (malic enzyme 2)
- GPC3 (glypican 3)
- SERPINF1 (serpin family F member 1)
- WFDC2 (WAP four-disulfide core domain 2)
- CLGN (calmegin)
- CCL20 (C-C motif chemokine ligand 20)
- ANKRD10 (ankyrin repeat domain 10)
- AEBP1 (AE binding protein 1)
- HP (haptoglobin)
- TMEM45A (transmembrane protein 45A)
- AP3S1 (adaptor related protein complex 3 subunit sigma 1)
- TSPAN13 (tetraspanin 13)
- IGFBP2 (insulin like growth factor binding protein 2)

Down-regulated or lower (35):
ADM, AHR, AMOTL2, ARHGAP29, CCNE2, CCNG2, CDC25A, CDKN1B, CXCL14, DDIT4, DNAJB1, DUSP5, FOSL1, FZD7, GADD45B, GATA2, GBP2, HES1, ID1, ID3, IER3, MAFF, MBNL2, MYC, NFIB,
NFKBIA, NQO1, NRN1, NTRK2, SIK1, SLC30A1, TFAP2A, TM4SF1, WEE1, ZFP36
